Organism: Homo sapiens
Source: Enrichr library Gene Perturbations from GEO
Set type: genes differentially expressed after knockdown, knockout, mutation or overexpression of the named gene
Resource: http://www.ncbi.nlm.nih.gov/geo/

Up-regulated or higher (297):
ACAT2, ACLY, ACOT2, ACTB, ACTG1, ACTN1, ADRM1, AFP, AGT, AHSG, AKR1C2, ALB, ALDOA, ANP32B, ANPEP, AP2M1, APOA1, APOA2, APOB, APOC3, APOE, APOH, ARHGAP17, ATP1B1, ATP2A2,
ATP5F1A, ATP5MC2, ATP5MF, ATP5PB, ATP5PO, ATP6V0C, ATP6V0D1, ATP6V1F, B3GNT1, BAG6, BANF1, BCAP31, BCL2L1, BLOC1S5, BSG, C3, C4A, CALR, CAMK2N1, CAPZB, CARHSP1, CCDC86, CCNE1, CCT3, CCT4,
CDCA8, CEBPB, CFL1, CHCHD3, CHD8, CHP1, CIDEB, CLIC1, CLTC, COX7A2, COX8A, CPNE1, CPSF7, CROCCP2, CS, CSNK2B, CST3, CTNNAL1, CTSA, DCTPP1, DDAH1, DDIT4, DDX39B, DDX5, DGAT1,
DHCR7, DHRS2, DKK1, DLK1, DNAAF5, DYNLL1, DYNLRB1, ECHS1, EEF1A1, EEF1A1P9, EEF1G, EEF2, EIF1, EIF1B, EIF2AK1, EIF3CL, EIF3L, ENO1, ENTPD6, EPHX1, ERF, ERH, FAM168B, FASN, FGA,
FN1, FTL, GANAB, GAPDH, GDF15, GLDC, GNAS, GOT2, GPX2, GSTA4, H1-0, H4C3, HLA-A, HMGN1, HNRNPA1P10, HNRNPA2B1, HNRNPA3, HNRNPAB, HNRNPK, HNRNPR, HSD17B12, HUWE1, HYOU1, IDH1, IFI30,
IFNGR2, IGF2, IGF2BP2, IMP4, IMPDH2, INAVA, IRAK1, ISCU, KAT7, KDELR1, KRT19, LGALS3BP, MAGED1, MAT1A, MCM7, MDK, MEA1, METTL9, MIF, MKNK2, MLF2, MMS19, MRPL12, MRPL33, MRPS18B,
MRPS22, MSMO1, MT1X, MYC, MYH9, MZT2A, MZT2B, NDUFA1, NDUFB1, NDUFB8, NDUFC2, NDUFV1, NMB, NME1-NME2, NME4, NOMO2, NONO, NOP56, NPIPA1, NQO1, NT5DC2, NUP43, OLA1, OPHN1, OS9,
P4HB, PA2G4, PABPC1, PABPC3, PBK, PCCB, PCK2, PDLIM1, PEDS1-UBE2V1, PEG10, PEG3, PFN1, PGAM1, PHB2, PKD1P1, PKM, POLDIP2, POLR2E, PPA1, PPIA, PPP1R14B, PRDX3, PRMT1, PRPF8, PSMB3,
PSMB6, PSMD7, PTBP1, PTDSS1, PTPRO, RAB8A, RBP4, RELN, REPIN1, RHOA, RHOB, RLIM, RNF103, RNPEP, RPL12, RPL17, RPL18, RPL18AP3, RPL23, RPL23A, RPL27, RPL27A, RPL29, RPL34, RPL35,
RPL36, RPL37A, RPL8, RPLP1, RPLP2, RPN2, RPS2, RPS21, RPS25, RPS27A, RPS28, RPS29, RPS4X, RPS8, RPSA, RRM2, SCAND1, SCD, SEC61A1, SELENOP, SEPTIN2, SERBP1, SERPINA1, SERPINH1, SET,
SETD5, SF3B3, SH3GL1, SLC25A1, SLC25A5, SLC7A5, SMARCA1, SNRPA, SNRPB, SOWAHC, SOX9, SRM, SRPRA, SRPRB, STAU1, SULT1A1, SUPT16H, TAF10, TBCB, TCERG1, TF, TGFBI, TMEM97, TOP1, TPX2,
TRIB1, TRIB3, TRIM28, TTI1, TUBA1B, TUBA1C, TUBB, TUBB3, TUBB4B, TUBG1, TUFM, UBA1, UBA52, UBE2K, UQCR10, UQCR11, UQCRC1, UQCRC2, WDR82, YWHAZ, ZNF207, ZNF706

Down-regulated or lower (303):
SRP19, IDH3B, S100A6, TM2D3, RPS3, GSTO1, CHCHD2, LAPTM4B, RPP40, NCOA4, DPM1, CNOT7, HSP90AA1, IMPA1, FZD4, RPLP0P6, ATP5MC3, RPS7, RPS16, HSD17B11, EHBP1, TJP2, UQCRB, ZMPSTE24, DUSP11,
GLOD4, ARPC5, MT2A, INSIG2, HSPA1A, CCT5, SEC22B, POLR2H, AIMP1, LGALS1, SPAG7, DDRGK1, RPL30, RPL13AP6, NGDN, TMEM59, NACA, MGST2, ARF1, TMSB10, HMGN3, PSMA7, DDX46, VDAC2, EIF4A1,
TMPRSS6, LDHA, RNASE4, RPS4Y1, DLD, RAP1B, NGRN, RPL10A, PSMA5, SLC38A2, SERPINA5, TAF9, GLRX, TDP2, LIPA, RPS24, TOX3, EIF3E, RPL6, RPL9, UQCRH, EIF3J, HNRNPU, HIGD1A, SNRPG,
PSMC1, CD46, WDR83OS, YBX1, RPS15A, YWHAB, PLIN2, SOD1, NACA4P, SDCBP, ATP5F1E, ETFA, PDCD10, NDUFS2, ATP6V1G1, EPS8, TIMM8B, CCT2, POLR1D, EIF4B, TCEA1, POMP, UNC50, PSMB1, RPL39,
NME1, CCN2, FKBP3, CFAP20, SERINC5, RACK1, BTF3, PTMAP5, KRT23, PTTG1, ADH5, DYNC1I2, RPS27, FILIP1L, MAT2B, ETFB, SF3B1, HNRNPA1, RPS14, RPS18, MIR1244-3, MDH1, IARS1, NDUFC1, QDPR,
GHITM, ARL6IP1, LOC100507328, STAMBP, PNRC2, HINT1, PMPCB, SEC61B, ABCD3, AKR1C3, SNRNP40, NSA2, ENY2, ALDH2, ATP5PD, RAP1A, KCMF1, RPL19, TMEM126B, ARPC3, HMGN2, RPS6, COPB1, PERP, DAD1,
MTCH1, PCNA, NPM1, AFTPH, DDOST, OAZ1, NOP10, AKR1C1, ACAT1, EEF1B2, ADI1, COX6A1, RPS17, TBCA, ATP5MC1, B2M, PSMD11, ANKRD40, TXNRD1, RPL35A, RPS12, MMADHC, NUBP1, RPL36AL, RPL7A,
GLUL, DDX19B, RPS23, FERMT1, FGB, FXR1, SNF8, SS18, PPT1, CPB2, SSBP1, CRYZ, RPL13, EIF2S2, LMBRD1, TMA7, RPS5, MTIF2, ARPC2, NDUFAB1, SNRPE, PARK7, RPS6KA3, DNAJC15, IGFBP1,
DHCR24, A1CF, HEATR1, UBE2E1, RPL22, MORF4L1, XRCC5, FAU, LAP3, UBE2NL, OSBPL9, HNRNPM, TFRC, SNRPB2, MYL12A, GTF2A2, UGDH, SRSF2, PSMC6, HSPA5, PSMB5, CYCS, RBX1, UBC, RPL13A,
FGL1, ATP1B3, TMEM230, RBBP7, MCTS1, C11orf58, RPL7, EIF4H, SEC11A, PSMD6, DYNLT1, PSMA1, CXADR, STRAP, ANXA2, VIL1, BZW1, CD63, PRPF40A, ACP1, RPS19, PSME2, VAPA, H3-3B, PSMA3,
RPF1, AKAP12, GMPR2, PSAT1, C6orf62, HEXB, RPL3, TMEM14A, SRP54, NFE2L2, GPX4, MORF4L2, CMTM6, NFKBIA, NRAS, TMBIM6, EIF3D, BEX1, SRSF3, TPT1, HSPD1, TM4SF1, RPL14, LAPTM4A, RAN,
RPS13, MTCH2, RPL5, PDIA6, RPS14P3, HSPE1, VPS52, MRPL18, RPS9, HSD17B10, COPS2, PSME1, DDX21, NARS1, TOMM70, EIF4A2, ATP5F1C, IER3, DECR1, VTI1B, DBI, UFC1, RTRAF, FST, PHF10,
CCNH, H3P6, GNL3

Set: GPLD1 OE human GSE4731 sample 2885
Study: GSE4731
